Gene list: CRCGN013_HEPG2_24H:J13
Species: Homo sapiens
Database: Harmonizome dataset Carcinogenome Chemical Perturbation Carcinogenicity Signatures
Description: DMSO perturbation at 24 h in HEPG2 (Carcinogenome)
Set type: small molecule perturbation
Association: gene-small molecule perturbation associations by differential expression of gene following small molecule perturbation
Measurement: gene expression by L1000 assay

Increased expression (20):
- P4HTM (prolyl 4-hydroxylase, transmembrane)
- ATP11B (ATPase phospholipid transporting 11B (putative))
- LCN2 (lipocalin 2)
- SQOR (sulfide quinone oxidoreductase)
- EPHB2 (EPH receptor B2)
- TBC1D31 (TBC1 domain family member 31)
- PLSCR3 (phospholipid scramblase 3)
- NOTCH1 (notch receptor 1)
- DCUN1D4 (defective in cullin neddylation 1 domain containing 4)
- PSMB8 (proteasome 20S subunit beta 8)
- HDGFL3 (HDGF like 3)
- GSTZ1 (glutathione S-transferase zeta 1)
- TBP (TATA-box binding protein)
- CBR3 (carbonyl reductase 3)
- BAD (BCL2 associated agonist of cell death)
- BACE1 (beta-secretase 1)
- NUDT9 (nudix hydrolase 9)
- LOC122526780 (uncharacterized LOC122526780)
- CEBPZ (CCAAT enhancer binding protein zeta)
- RPIA (ribose 5-phosphate isomerase A)

Decreased expression (40):
- HMG20B (high mobility group 20B)
- NUP85 (nucleoporin 85)
- DUSP6 (dual specificity phosphatase 6)
- LDHD (lactate dehydrogenase D)
- IARS2 (isoleucyl-tRNA synthetase 2, mitochondrial)
- TSPAN4 (tetraspanin 4)
- PKIG (cAMP-dependent protein kinase inhibitor gamma)
- PPP2R3C (protein phosphatase 2 regulatory subunit B''gamma)
- SLC7A5 (solute carrier family 7 member 5)
- ILK (integrin linked kinase)
- PEG10 (paternally expressed 10)
- TARBP1 (tRNA guanosine 2 -O-methyltransferase TARBP1)
- MRPS7 (mitochondrial ribosomal protein S7)
- PLK1 (polo like kinase 1)
- NAT9 (N-acetyltransferase 9)
- PPP2R5E (protein phosphatase 2 regulatory subunit B'epsilon)
- CCNB1 (cyclin B1)
- PCNA (proliferating cell nuclear antigen)
- ADI1 (acireductone dioxygenase 1)
- ITGAE (integrin subunit alpha E)
- OXA1L (OXA1L mitochondrial inner membrane insertase)
- DSG2 (desmoglein 2)
- CHMP4B (charged multivesicular body protein 4B)
- ST6GALNAC2 (ST6 N-acetylgalactosaminide alpha-2,6-sialyltransferase 2)
- CLDN5 (claudin 5)
- GNAS (GNAS complex locus)
- BRINP1 (BMP/retinoic acid inducible neural specific 1)
- VAT1 (vesicle amine transport 1)
- ZNF586 (zinc finger protein 586)
- ARFGAP1 (ARF GTPase activating protein 1)
- MAP4K4 (mitogen-activated protein kinase kinase kinase kinase 4)
- CCNB2 (cyclin B2)
- MTREX (Mtr4 exosome RNA helicase)
- LLGL2 (LLGL scribble cell polarity complex component 2)
- SLC5A6 (solute carrier family 5 member 6)
- EIF5 (eukaryotic translation initiation factor 5)
- CLCN5 (Cl-/H+ antiporter 5)
- SAP30BP (SAP30 binding protein)
- TM9SF3 (transmembrane 9 superfamily member 3)
- HOXC10 (homeobox C10)
